Organism: Homo sapiens
Source: KEA3, L1000FWD kinase drug targets library
Content: genes that change under drugs that target the kinase (L1000)

Genes (427):
ABCC3 ACOT7 ACOX2 ACP3 ADAM28 ADCY9 AHNAK2 AKAP9 AKR1C1 AKR1C2 ALDH3A1 ALDH7A1 ALDOA ALOX5AP AMD1 ANKHD1 ANKRD10 APBB2 APPBP2 AQP3 ARF6 ARFIP2 ARID4B ARID5B ARL6IP5
ARMC8 ASAH1 ASCL1 ASPM ASS1 ATG3 ATP6V1D ATXN7L3B BACH2 BAD BAG3 BAZ1A BBOX1 BBX BCL2A1 BDKRB2 BEX1 BEX3 BRCA1 BRD2 BTG3 CA12 CA2 CADPS2 CAMK2N1
CANT1 CBR4 CBX5 CCDC93 CCN3 CCNA1 CCNE2 CD36 CD44 CD47 CD59 CD81 CDC42 CDC45 CDC7 CDCA4 CDH11 CDH17 CDKN2C CEACAM5 CEACAM6 CENPE CERS6 CFI CHAC1
CHODL CLNS1A CMAHP CNTRL COL11A1 COL15A1 COL3A1 CORO1C COTL1 CPE CPM CRABP2 CREB5 CREM CRISP3 CRYBG1 CST1 CST2 CST4 CTAG2 CTTN CXADR CXCL13 CYP27B1 CYRIA
DAB2 DCBLD2 DCK DCN DCUN1D4 DDA1 DDIT4 DGKD DHRS2 DIDO1 DIPK1A DNAJA3 DNAJB2 DPP8 DYNLT1 EFNB2 EGR3 EIF1AY ELANE EMP1 EMX2 ENO1 ENPP2 EPCAM EPS8L1
ERBB2 ESRP1 ETV1 EYA2 FBP1 FBXL12 FBXO11 FBXW2 FCGBP FGFR3 FJX1 FOXC1 FOXN3 FST FZD2 G3BP1 GALNT7 GATM GLS GLUL GNA14 GOLGA8B GPI GPNMB GPR137B
GPRC5A GPX3 GSAP GSDMB GSN GSTA1 GTF2H1 GUCY1A1 GZMK H1-2 H2BC12 H2BC8 H3C10 HBB HBD HEY1 HMGCS2 HSPA1A ICE2 ID1 ID2 ID4 IFNGR1 IGBP1 IGF1
IGFBP2 IGFBP3 IGHMBP2 IGL IL1R1 IL1RAP IL32 ING2 INPP4A INPP5D INSR IQGAP2 ITFG1 ITPR1 JADE2 JUN KHDC4 KIZ KLF10 KLF6 KLF9 KLK5 KLK6 KLK7 KRT14
KRT23 LAMA4 LAPTM4B LARP1 LBP LEF1 LEPROT LGR5 LIMCH1 LIMS1 LMO2 LMO4 LPAR6 LY75 LYST MAF MAPK1IP1L MAPT MARCKSL1 MBNL2 MCL1 MEAF6 MGP MICOS10P1 MID1
MMD MME MMP7 MPHOSPH8 MS4A1 MSRB1 MSX1 MT1X MTA1 MUC7 MXRA7 MYO5C MYO6 NAV2 NCK1 NDEL1 NEDD9 NEFL NET1 NF1 NFIL3 NFX1 NID2 NMT1 NMU
NPR3 NPY1R NR1D2 NR1H3 NR4A3 NRIP1 NUP160 OGT OPHN1 OPN3 ORC1 OXA1L PALLD PAM PAN2 PAPSS2 PARP12 PBX3 PCK1 PDE10A PDE2A PDE8B PDGFD PDLIM2 PEA15
PEG3 PFKFB3 PHACTR1 PIK3R4 PIP PKIG PLAC8 PLCB4 PLEKHF2 PMS1 PNKP PNMA1 PNMA2 POLG2 PON3 PPFIBP2 PPM1B PPP1R10 PRDX6 PRKDC PRUNE2 PSAT1 PSD3 PTN PTPRE
PTS QRSL1 RAB11FIP1 RAB2A RAB38 RAB40B RAB4A RAB5A RAB6A RAB9A RAC1 RBM26 RBM34 RCAN1 RET RGS5 RHOBTB3 RHOQ RNASE1 RPL31 RPL37A RPS6KA1 RRAS2 RRS1 RUBCNL
RYBP S100A2 S100A8 S100A9 S100P SAMSN1 SCLY SCML1 SEC14L1 SEC63 SELENOP SERPINA1 SERPINB2 SETDB1 SFN SH3YL1 SLC11A2 SLC38A1 SLC5A6 SLC6A14 SLPI SMAD3 SMS SMYD2 SNAI2
SNF8 SOX11 SOX9 SPAG6 SPATA2L SPEN SPG11 SPINK1 SPINT2 SPON1 SPON2 SPR SST STAT5B STEAP1 STK26 STK38 STRAP STXBP6 SVIL SYT1 TACSTD2 TAGLN2 TBC1D31 TBPL1
TBX3 TCEAL9 TGFBR2 THAP12 THOC2 TIA1 TLE4 TMEM100 TMT1A TNFRSF12A TNFSF10 TNNT1 TOPBP1 TOX TPP2 TRIM29 TSC1 TSC22D1 TSEN34 TSPAN13 TSPAN8 TSPYL5 TUBGCP4 TUSC3 TWF1
TXNIP UBE2E3 UBE2M UBE3C UBR2 UCK2 UGCG USO1 USP10 UTP14A VAMP3 VEGFA VGLL1 VIM VLDLR VPS28 WASHC4 WTAP XK YTHDF1 ZC3H14 ZMYM5 ZNF134 ZNF329 ZNF423
ZNF551 ZNF586

Set: GSK3B CVD001 HUH7 6H:BRD-K67860401-001-02-3:9.99
